Organism: Homo sapiens
Source: Harmonizome dataset LINCS L1000 CMAP Signatures of Differentially Expressed Genes for Small Molecules
Set type: small molecule perturbation
Association: gene-small molecule associations by differential expression of gene following small molecule perturbation
Measurement: gene expression by L1000 assay

Increased expression (117):
- 1060P11.3
- ABHD17A (abhydrolase domain containing 17A, depalmitoylase)
- ACADM (acyl-CoA dehydrogenase medium chain)
- ACKR3 (atypical chemokine receptor 3)
- AEBP1 (AE binding protein 1)
- AIDA (axin interactor, dorsalization associated)
- ALDH5A1 (aldehyde dehydrogenase 5 family member A1)
- ALOX5AP (arachidonate 5-lipoxygenase activating protein)
- ANOS1 (anosmin 1)
- AP3S1 (adaptor related protein complex 3 subunit sigma 1)
- APLP1 (amyloid beta precursor like protein 1)
- ARHGAP29 (Rho GTPase activating protein 29)
- ARL4C (ARF like GTPase 4C)
- ATF3 (activating transcription factor 3)
- ATP2C1 (ATPase secretory pathway Ca2+ transporting 1)
- BSG (basigin (Ok blood group))
- CAV1 (caveolin 1)
- CAV2 (caveolin 2)
- CAVIN1 (caveolae associated protein 1)
- CCN2 (cellular communication network factor 2)
- CD59 (CD59 molecule (CD59 blood group))
- CDH13 (cadherin 13)
- CETN2 (centrin 2)
- CLEC2B (C-type lectin domain family 2 member B)
- CLIC4 (CLIC family member 4)
- CLIC5 (CLIC family member 5)
- COL1A2 (collagen type I alpha 2 chain)
- COL3A1 (collagen type III alpha 1 chain)
- CSTA (cystatin A)
- CTTN (cortactin)
- CXADR (CXADR cell adhesion molecule)
- CYB5A (cytochrome b5 type A)
- CYBRD1 (cytochrome b reductase 1)
- DHCR24 (24-dehydrocholesterol reductase)
- DKK3 (dickkopf Wnt signaling pathway inhibitor 3)
- DPYSL3 (dihydropyrimidinase like 3)
- EFEMP1 (EGF-like fibulin extracellular matrix protein 1)
- EIF5A (eukaryotic translation initiation factor 5A)
- EMP1 (epithelial membrane protein 1)
- ENO1 (enolase 1)
- EPAS1 (endothelial PAS domain protein 1)
- EREG (epiregulin)
- ETHE1 (ETHE1 persulfide dioxygenase)
- F11R (F11 receptor)
- FCGRT (Fc gamma receptor and transporter)
- FGFBP1 (fibroblast growth factor binding protein 1)
- FST (follistatin)
- GPM6A (glycoprotein M6A)
- GSTA4 (glutathione S-transferase alpha 4)
- GUSBP3 (GUSB pseudogene 3)
- HLA-DQA1 (major histocompatibility complex, class II, DQ alpha 1)
- IER3 (immediate early response 3)
- IFITM1 (interferon induced transmembrane protein 1)
- IFITM2 (interferon induced transmembrane protein 2)
- IFITM3 (interferon induced transmembrane protein 3)
- IGFBP5 (insulin like growth factor binding protein 5)
- INA (internexin neuronal intermediate filament protein alpha)
- INSM1 (INSM transcriptional repressor 1)
- KCNJ2 (potassium inwardly rectifying channel subfamily J member 2)
- KCNK3 (potassium two pore domain channel subfamily K member 3)
- KRT4 (keratin 4)
- LAMP3 (lysosome associated membrane protein 3)
- LEF1 (lymphoid enhancer binding factor 1)
- LUM (lumican)
- MAOA (monoamine oxidase A)
- MAP7 (microtubule associated protein 7)
- MDFIC (MyoD family inhibitor domain containing)
- MSN (moesin)
- MT1M (metallothionein 1M)
- MX1 (MX dynamin like GTPase 1)
- NMU (neuromedin U)
- NPTX2 (neuronal pentraxin 2)
- NTS (neurotensin)
- NUCB1 (nucleobindin 1)
- P3H2 (prolyl 3-hydroxylase 2)
- PAPSS1 (3'-phosphoadenosine 5'-phosphosulfate synthase 1)
- PDIA3 (protein disulfide isomerase family A member 3)
- PGK1 (phosphoglycerate kinase 1)
- PLA2G2A (phospholipase A2 group IIA)
- POLR2E (RNA polymerase II, I and III subunit E)
- PRAME (PRAME nuclear receptor transcriptional regulator)
- PRKAR2B (protein kinase cAMP-dependent type II regulatory subunit beta)
- PTGS1 (prostaglandin-endoperoxide synthase 1)
- RAPGEF5 (Rap guanine nucleotide exchange factor 5)
- RCBTB2 (RCC1 and BTB domain containing protein 2)
- RUBCNL (rubicon like autophagy enhancer)
- S100A7 (S100 calcium binding protein A7)
- S100A8 (S100 calcium binding protein A8)
- S100A9 (S100 calcium binding protein A9)
- SAT1 (spermidine/spermine N1-acetyltransferase 1)
- SCG2 (secretogranin II)
- SDHC (succinate dehydrogenase complex subunit C)
- SEMA3A (semaphorin 3A)
- SEPTIN10 (septin 10)
- SERPINE2 (serpin family E member 2)
- SH3BGR (SH3 domain binding glutamate rich protein)
- SLC16A1 (solute carrier family 16 member 1)
- SLC4A4 (solute carrier family 4 member 4)
- SNX10 (sorting nexin 10)
- SOX11 (SRY-box transcription factor 11)
- SRD5A1 (steroid 5 alpha-reductase 1)
- SST (somatostatin)
- ST6GALNAC5 (ST6 N-acetylgalactosaminide alpha-2,6-sialyltransferase 5)
- TAGLN2 (transgelin 2)
- THBS2 (thrombospondin 2)
- TMEFF1 (transmembrane protein with EGF like and two follistatin like domains 1)
- TMEM14A (transmembrane protein 14A)
- TMEM45A (transmembrane protein 45A)
- TMSB15A (thymosin beta 15A)
- TPD52 (tumor protein D52)
- TPM2 (tropomyosin 2)
- TPMT (thiopurine S-methyltransferase)
- UCHL1 (ubiquitin C-terminal hydrolase L1)
- UNC13B (unc-13 homolog B)
- VAMP3 (vesicle associated membrane protein 3)
- YWHAE (tyrosine 3-monooxygenase/tryptophan 5-monooxygenase activation protein epsilon)
- ZSCAN18 (zinc finger and SCAN domain containing 18)

Decreased expression (228):
APPBP2, BARD1, S100A6, H2AX, RAP2B, TACC2, CDC25B, PLPP3, CDC25A, POLE2, TAF1D, GREB1, SLC19A2, FRAT2, RANBP2, NRIP1, PPRC1, GEMIN4, HMOX1, KDM5B, TEX10, MSH6, TBX3, SETD5, ESR1,
JADE2, THAP11, PARP2, ASF1A, DBF4, SPDL1, NDC80, TSPYL5, GOSR1, PSMD12, RPL36AL, RRP1B, DNAJB1, NXT1, PPIF, CHERP, HES1, IGF1R, RNF113A, PPM1D, USP22, GTF2E1, EXOSC4, NUP50, RARRES1,
SACS, LIPT1, SEPHS1, RAE1, GABPB1, TBX2, TMEM11, KPNA2, TAF5, ZNF443, TOB2, IGKV4-1, UBE2C, CHSY1, DNMT3B, SRSF2, RRS1, ISG20L2, AURKA, NOP56, UMPS, MPHOSPH10, BAMBI, CDC42EP4, TOB1,
UPF2, MCM10, TBPL1, FOXO3, CCNF, PSPC1, ELF1, KYNU, TCN1, PDS5B, ZBTB35, EIF4ENIF1, INSIG1, NOTCH2, SUV39H1, HSPB8, MEPCE, MSANTD2, HSPH1, ZBED5, SLC61A1, DKK1, TXLNA, PPP1R3D, TFAP2C,
TRIM32, BAZ1A, HSPA6, NUFIP1, MED13, BLCAP, PPP1R12A, PATZ1, HOXA5, IER5, SRSF7, GTSE1, FOXA1, ZMYM2, FBXO34, DDX42, CHD1, TAF4, PPFIBP2, PIK3R1, DDX28, HSPA14, ZC3H4, UTP3, CREBBP,
USP1, CCL19, KIN, N4BP2L2, FASTKD5, TSKU, NGDN, ADO, POLG2, CDCA4, MRFAP1L1, WEE1, RBM15, ADNP, SLC7A1, CSTF1, TNPO1, SOX4, COIL, GGNBP2, TFF1, DYRK1A, PFKP, DCLRE1C, NOTCH2NLA,
CEBPZ, CDC20, TBP, WIPF2, NFKBIA, SLC6A14, TFAP2B, RIOX1, BAG5, TGFBR2, SIX1, ZBTB1, MGAT2, ASXL2, DNAAF2, SLC38A2, JMJD6, CNOT4, MAFB, PNMA1, AGR2, GATA3, BRPF1, SMG8, RNF6,
HOXC6, CEBPA, ZMIZ1, RIOK2, CKS2, SLC20A1, CXCL12, SCAF8, IGFBP4, ARL4A, SIRT1, SOBP, WDR6, INTS5, GRWD1, GEM, SFN, CBR3, ZFP36L2, SPDEF, EHD1, CENPA, NET1, NUP98, RABIF,
TSC22D2, SLC30A1, POLR1D, YTHDF1, PNN, PTGER2, RPP38, TACC3, MED17, XBP1, CGRRF1, HEXIM1, VCPKMT, BIRC2, FAM222B, ARID4B, PLAGL2, WDR82, CDKN1B, NR2F2, CCNA2, PLK1, KEAP1, CLK4, BAG3,
PER2, TIMM9, DDX39A

Gene list: BRD-A60245366_-666_MCF7_6.0_h_10.0_um
